Organism: Homo sapiens
Source: Harmonizome dataset LINCS L1000 CMAP Signatures of Differentially Expressed Genes for Small Molecules
Set type: small molecule perturbation
Association: gene-small molecule associations by differential expression of gene following small molecule perturbation
Measurement: gene expression by L1000 assay

Increased expression (43):
- CXCL8 (C-X-C motif chemokine ligand 8)
- CRABP1 (cellular retinoic acid binding protein 1)
- PCLAF (PCNA clamp associated factor)
- VCAM1 (vascular cell adhesion molecule 1)
- TSPYL5 (TSPY like 5)
- CREB1 (cAMP responsive element binding protein 1)
- GCH1 (GTP cyclohydrolase 1)
- EFEMP1 (EGF-like fibulin extracellular matrix protein 1)
- CYP1B1 (cytochrome P450 family 1 subfamily B member 1)
- HNMT (histamine N-methyltransferase)
- 1060P11.3
- SDC1 (syndecan 1)
- RPS4Y1 (ribosomal protein S4 Y-linked 1)
- TXNDC9 (thioredoxin domain containing 9)
- CLGN (calmegin)
- G0S2 (G0/G1 switch 2)
- LTBP1 (latent transforming growth factor beta binding protein 1)
- H1-10 (H1.10 linker histone)
- TRD (T cell receptor delta locus)
- S100A9 (S100 calcium binding protein A9)
- PLAC8 (placenta associated 8)
- PSAP (prosaposin)
- HMOX1 (heme oxygenase 1)
- PSD3 (pleckstrin and Sec7 domain containing 3)
- PBX3 (PBX homeobox 3)
- FADS1 (fatty acid desaturase 1)
- PMAIP1 (phorbol-12-myristate-13-acetate-induced protein 1)
- KLF6 (KLF transcription factor 6)
- NEAT1 (nuclear paraspeckle assembly transcript 1)
- H2BC8 (H2B clustered histone 8)
- CITED2 (Cbp/p300 interacting transactivator with ED-rich tail 2)
- DLK1 (delta like non-canonical Notch ligand 1)
- TPD52L1 (TPD52 like 1)
- S100A8 (S100 calcium binding protein A8)
- ID1 (inhibitor of DNA binding 1)
- CDC20 (cell division cycle 20)
- UCHL1 (ubiquitin C-terminal hydrolase L1)
- NTS (neurotensin)
- IDH2 (isocitrate dehydrogenase (NADP(+)) 2)
- PENK (proenkephalin)
- TRDV3 (T cell receptor delta variable 3)
- NOL3 (nucleolar protein 3)
- KAZN (kazrin, periplakin interacting protein)

Decreased expression (58):
- ABHD2 (abhydrolase domain containing 2, acylglycerol lipase)
- AHR (aryl hydrocarbon receptor)
- AMIGO2 (adhesion molecule with Ig like domain 2)
- APOLD1 (apolipoprotein L domain containing 1)
- BAMBI (BMP and activin membrane bound inhibitor)
- CALD1 (caldesmon 1)
- CCN1 (cellular communication network factor 1)
- CD24 (CD24 molecule)
- CDH2 (cadherin 2)
- CEACAM6 (CEA cell adhesion molecule 6)
- CEMIP2 (cell migration inducing hyaluronidase 2)
- CXCL13 (C-X-C motif chemokine ligand 13)
- CXCL9 (C-X-C motif chemokine ligand 9)
- ENC1 (ectodermal-neural cortex 1)
- ERBB3 (erb-b2 receptor tyrosine kinase 3)
- FGFR3 (fibroblast growth factor receptor 3)
- GBP1 (guanylate binding protein 1)
- GSN (gelsolin)
- HLA-DMA (major histocompatibility complex, class II, DM alpha)
- HLA-DMB (major histocompatibility complex, class II, DM beta)
- HLA-DPA1 (major histocompatibility complex, class II, DP alpha 1)
- HLA-DQA1 (major histocompatibility complex, class II, DQ alpha 1)
- HLA-DQB1 (major histocompatibility complex, class II, DQ beta 1)
- HLA-DRA (major histocompatibility complex, class II, DR alpha)
- IGFBP3 (insulin like growth factor binding protein 3)
- IGFBP7 (insulin like growth factor binding protein 7)
- IGHD (immunoglobulin heavy constant delta)
- IGHM (immunoglobulin heavy constant mu)
- IGKV1-5 (immunoglobulin kappa variable 1-5)
- IGLJ3 (immunoglobulin lambda joining 3)
- JCHAIN (joining chain of multimeric IgA and IgM)
- KRT18 (keratin 18)
- LCN2 (lipocalin 2)
- LEFTY1 (left-right determination factor 1)
- LGALS4 (galectin 4)
- MICAL2 (microtubule associated monooxygenase, calponin and LIM domain containing 2)
- MMP9 (matrix metallopeptidase 9)
- MOK (MOK protein kinase)
- PHLDA1 (pleckstrin homology like domain family A member 1)
- PODXL (podocalyxin like)
- POSTN (periostin)
- PSIP1 (PC4 and SRSF1 interacting protein 1)
- RBPMS (RNA binding protein, mRNA processing factor)
- REG1A (regenerating family member 1 alpha)
- REG3A (regenerating family member 3 alpha)
- RNF128 (ring finger protein 128)
- SPARCL1 (SPARC like 1)
- SPINK1 (serine peptidase inhibitor Kazal type 1)
- THBS1 (thrombospondin 1)
- TIPARP (TCDD inducible poly(ADP-ribose) polymerase)
- TMEM47 (transmembrane protein 47)
- TPM1 (tropomyosin 1)
- TPSAB1 (tryptase alpha/beta 1)
- TPSB2 (tryptase beta 2)
- TSPAN13 (tetraspanin 13)
- WARS1 (tryptophanyl-tRNA synthetase 1)
- XIST (X inactive specific transcript)
- YTHDF1 (YTH N6-methyladenosine RNA binding protein F1)

Gene list: BRD-K92470030_5-amino-N-tert-butyl-4-(3-methoxyphenyl)-2-(methylthio)thieno[2,3-d]pyrimidine-6-carboxamide CT-03_A375_24.0_h_10.0_um
